Set: BRD-K60507129
Species: Homo sapiens
Database: Harmonizome dataset LINCS L1000 CMAP Chemical Perturbation Consensus Signatures
Set type: small molecule perturbation
Association: gene-small molecule associations by differential expression of gene following small molecule perturbation
Measurement: gene expression by L1000 assay

Increased expression (214):
ZNF692, PDS5B, TREM1, INTS3, KCNK5, ERBB4, CYB561, ZNF804A, MYO5C, ABCC10, PADI4, ZNF202, TSPYL5, BID, MGAM, RPP38, CFL1, APOBEC3A, SQOR, IL4R, GGA1, FPR2, DGKI, SLC2A1, PHKB,
GFPT1, OXSR1, SIRPB1, SLC7A11, HIC2, DOK4, KAT6B, GABRA5, ZZZ3, RPL39L, ATP11B, GFI1B, TSPOAP1, SLC15A2, KDM5B, AVEN, PRELID3A, IREB2, MACIR, CAPN1, MICAL2, VAV3, CCT4, MLH3, NLRP3,
MYO10, CNKSR2, MAPK6, SVIL, ADSS2, PRR7, LSM14B, RPA4, CRH, MOK, EPM2A, CADM1, FOSL2, USP25, MTA1, TCF7L2, CEBPB, MORF4L2, RFPL2, ARHGAP26, RFPL3, LRRC8D, AJAP1, TCF20, RBM47,
THADA, DPY19L2P2, SCN3A, NOP10, DVL1, IL12A, IDO1, RPS24, CCND1, SRBD1, IBTK, NSD2, KLHL9, RREB1, PATZ1, RPAP1, BSPRY, C9orf40, WDHD1, PPCDC, HTN3, SRRM1, MCFD2, MS4A2, PDIA5,
DFFB, LRRC2, CSF3R, KCNA3, GALK2, HSP90AA1, ZNF512B, PLS1, FFAR2, ANXA3, TCEA1, MCM3AP-AS1, PRC1, MAMLD1, QTRT1, NEUROD6, SMAD6, FOLR1, DGKB, KCNN2, HMG20A, JRKL, RPSA, DSG2, SLC25A37,
TMEM151B, KRT6A, FUT8, VPS54, NOS1AP, PILRB, ATRNL1, USP3, BTBD2, THUMPD2, PRTN3, SCAPER, ADGRE3, RPL7A, TNS3, ZNF493, BCL11A, SMR3B, FAM216A, MICALL1, KLC2, YARS1, UPF2, ARHGEF10L, PLA2G1B,
OPRK1, HES1, VRK2, COL11A1, LILRA3, KCNJ6, FRMPD4, MGAT2, TLN2, POLI, LMO7, TTLL12, FTH1, TUBGCP3, IL26, ELL, DLGAP5, PAIP2B, SYCP1, H2AZ2, SMR3A, EPS15L1, MTHFS, EREG, KCMF1,
IRAK3, MLLT10, RASGRP2, LARP1, VIL1, RRP12, NAMPT, SMC4, AREG, LRFN4, BRD1, YTHDC1, RAB20, RFX7, TOE1, PAFAH1B1, NUDT9, MED20, EHD1, CCL18, PIK3R5, MPO, DAZAP1, RRS1, SLC2A3,
SLC38A10, FEV, DNAJC13, SCMH1, CLC, SLC43A1, UBXN2B, MORF4L1, APC, OBI1, DUS4L, SLC27A3, LILRB2, THNSL1

Decreased expression (195):
CST6, MAP4K1, GSTT1, CITED1, FYN, APOE, HOXA5, CFI, CXCL14, CAMK1, CCL2, RPS6KA1, TIMP2, SDHAP1, ARHGEF5, SDHA, CIDEA, FBLN5, NAGA, PDCD6, PLA2G4C, MMP10, ECH1, TIMP1, MICALL2,
DAB2, DYNLT3, BAG1, MGP, ACSF2, HLA-C, CPE, CD72, LGALS9, SERPINA3, CEP112, ADAMTS9, OSR2, MDK, CLEC10A, CXCR4, TMT1A, PHYH, MAF, RHOC, PROS1, TRPM8, ETNK2, ABCA8, SDF2,
CPQ, POM121L2, CLN8, GPR137B, ZNF264, MAGED2, F2R, PIK3C2B, IFI6, RAP1GAP, CCL21, UNC119, HLA-F, GLT8D2, GHR, CRABP2, RNF125, C1R, HAGH, PCK1, LYVE1, SPSB1, CAND2, PIGT, RAB40B,
RASSF1, CGA, TRIM38, IL1RAP, OSMR, DEGS1, MYO6, FN3KRP, SDC3, SEMA6D, F2RL2, SERPINA5, SVEP1, HFE, MAPK3, PLA1A, AZGP1, CCL24, PTPN6, SUOX, RNASE1, MARCHF6, NOD1, GNAL, DCSTAMP,
FZD9, CLEC3B, LIMS3, CLSTN3, PAX3, ECI2, PPP2R5A, GSN, ZDHHC14, SRPX, HDAC1, CLDND1, LIMA1, PCOLCE, HYAL1, ICAM1, SERINC3, ACVRL1, CSRP2, BCL7A, HMCES, MTUS1, IP6K2, HLA-B, RAB11A,
CXCL13, ITGA9, LAMB4, SNX4, ACSM1, CD63, ACTR1A, KCTD12, PIK3IP1, BIRC3, CD81, COPG1, CSF1R, SCARB2, ST3GAL4, CTR9, ABHD6, DHX8, MOB3B, MARCHF1, MMP26, RAMP2, GOLM1, GDAP1, IL32,
MAOB, ARHGEF3, KANK3, TCN2, NDUFB11, REM1, SCIN, CHRNA9, HCP5, ALDH9A1, PDPN, APMAP, OSBPL1A, PMCH, CTNS, PRKAB1, ANG, ZNF385D, PTHLH, MAPK13, C22orf31, NPPC, PSMB9, GLB1L, HCCS,
AGBL5, WNT16, ROR2, OGDHL, VASH2, IFI44, ZDHHC3, EFEMP1, FNTB, ATP5IF1, HSPB8, PCGF2, IFNGR1, POU4F1, ASB8, KIAA0040, EPS8, BCL2, PRKAG1, RAMP3
